Rb1 Deficiency mouse GSE9567 sample 632
Mus musculus, Enrichr library Gene Perturbations from GEO

Study: GSE9567
Set type: genes differentially expressed after knockdown, knockout, mutation or overexpression of the named gene
Resource: http://www.ncbi.nlm.nih.gov/geo/

Up-regulated or higher (269):
1810019N24Rik, 2210409E12Rik, 2310010J17Rik, 6820431F20Rik, Abcd2, Acot5, Acta1, Actn3, Actrt2, Adam11, Adrb1, Agr3, Agt, Akr1c18, Amn, Anln, Aopep, Apba3, Apobec2, Appl1, Aqp1, Arhgap1, Arl6ip5, Aspdh, Atf6b,
Atg101, Atm, Atp2a1, Atp4b, Atrn, Aurka, BC048403, Bcl2l13, Bdh1, Borcs5, Braf, Bsg, C1galt1, C4bp-ps1, Ca4, Cacna1s, Cacng1, Cap2, Capn3, Capza2, Card19, Casp2, Casp3, Ccnb3, Ccng1,
Ccnj, Cd244a, Cdc25c, Cdc27, Cdh15, Cenpa, Ckm, Cldn13, Cldn5, Cmya5, Col4a3, Cox6a2, Cpn2, Cpt1b, Creb3l4, Cts6, Cyb5b, Cybb, Cyp2d34, Cyp4f13, D7Ertd187e, Dis3, Crp, Dppa4, Dsc3,
Eef1a2, Elac1, Emp2, Eno3, Enpp5, Epha4, Fabp2, Fbxo42, Fcna, Fezf2, Fut2, Fzd1, Gabarap, Gapdh, Gatm, Gbp3, Get3, Gm14326, Gm16374, Gm2223, Gm4076, Gm9798, Gorasp2, Gpatch1, Gpr84,
Gria4, Grk5, Gucy2e, Gzmg, H19, H2al1e, Hba-a1, Hcar2, Hhatl, Hoxb2, Hoxb3, Hoxb6, Hoxc6, Hoxc8, Hoxd8, Hsd17b12, Ifi204, Ifit1, Ifit3, Ifitm2, Ighv14-2, Igkv8-30, Il15ra, Il6st, Ino80c,
Ipp, Irf9, Irs1, Isg20, Katnb1, Katnbl1, Kcnj11, Kdm3b, Kirrel1, Klhl20, Klhl24, Klhl42, Lcor, Lgals9, Lims2, Lipe, LOC100047957, Ltb4r1, Mccc2, Mcpt8, Med11, Med27, Melk, Met, Mettl27,
Mir425, Misp, Mospd1, Mrpl40, Mtmr14, Mtmr3, Mxd1, Myf6, Myl1, Myl2, Ncald, Ncapd2, Net1, Nop2, Npc1, Nr1h3, Nrip1, Nsdhl, Nsmce3, Nufip1, P2ry2, Pacrg, Palmd, Pde2a, Pdha2,
Pds5a, Pecam1, Pgk2, Pin1, Plxna1, Pmm2, Ppia, Ppp3r1, Ppp4r3a, Prkch, Prl, Prl7a1, Prps1, Ptger2, Ptprn, Pygm, Rab5b, Rad1, Ramac, Ranbp1, Rasa4, Rfc3, Rfxap, Rnf167, Sag,
Ropn1, Rpap2, Rpl3l, Rsl1d1, Rtn2, Rybp, S100a5, Sall1, Sbds, Scn11a, Sema3c, Setd3, Sfxn4, Sgcg, Sh2d1a, Shox2, Sit1, Ski, Slc25a11, Slc25a13, Slc27a1, Slc8a3, Smad3, Smn1, Sncg,
Sp3, Spdl1, Spr, St3gal6, Stard13, Stra8, Suco, Tbx21, Tbx6, Tcap, Tekt2, Tescl, Tfg, Tm6sf2, Tmcc3, Tmem14c, Tmod4, Tnfrsf12a, Tnni2, Tom1l1, Tpm4, Trappc2b, Trappc3, Triobp, Txlnb,
Ube2h, Ubl3, Ucp2, Uhrf1, Usp15, Usp8, Utp3, Utp4, Vmn1r43, Vmn1r48, Wipi2, Xpo4, Yipf7, Zbtb12, Zbtb25, Zbtb7a, Zfp146, Zfp940, Zfp950

Down-regulated or lower (331):
Atp13a1, Sycp1, Mucl2, Rab30, Dhrs2, Kat6a, Atxn7l1, A630072M18Rik, Rlf, Gpm6a, Erlec1, Pou1f1, D9Ertd720e, Gpr31b, Ccn2, Cxcl1, Tmem229b, Ctdsp1, Sct, Med12l, Pip, Nudt11, Ppargc1b, Ubxn2b, Ca2,
Rps12, Igf2os, Cd248, Wiz, Col2a1, Ppp4r1, Slc7a5, Fbxw4, Rap1gds1, Rpl19, 1700091H14Rik, Gm4354, Krtap12-1, Schip1, Mpz, Usp10, Grik2, Ppa1, Rps19, 4933431E20Rik, Vstm2a, Mymk, Pkdcc, Reck, Scg3,
Klk1b8, Hemgn, Arsi, Npdc1, Wdr82, Rxfp2, Zfp521, Bcl7b, Igk, LOC664787, Cngb3, Wfdc18, Gm9790, Arhgap17, Tent5c, Enpep, Pls3, Cdhr1, Itpr3, Gstm5, Rnpepl1, Pbp2, Dmrt1, Efcab7, Mrgpra1,
Calr, Ccdc137, Gfi1b, Ctps1, Flt3, Pgls, Birc2, AI646383, Mrps17, Bloc1s4, Nrbp2, Phldb1, Zfyve26, Vill, Sox13, GM6453, Hoxd9, Adam34, D3Wsu167e, B4galt4, 2810043O03Rik, Nbeal2, Rce1, Foxa1, Nek9,
Prmt3, Upf3b, Tnnt1, Gypc, Zup1, Fam169a, Wdr81, Olig3, Lrp10, Ube2d3, Prrx2, Nrcam, Cadps2, Snhg16, Nat1, Dido1, Prickle1, Cnmd, Ube2r2, Gm12669, Nr2f1, Hycc2, Taf7l, Tmem150a, Npr2,
Il20, Phtf1, Pheta2, Sult5a1, Pip4p2, Edn1, Oxld1, Rfx5, Wtap, Upf1, Acan, Pcnx3, Tspan3, S100pbp, 9130221H12Rik, Pcdhb10, Alpk3, Pom121, Cep131, Tex19.2, Abcg2, 2210419D22Rik, Nbea, Papolg, Cenpq,
Clk2, Wasf1, Ndst2, Rer1, Lars1, Nlgn2, Cd96, Atg2b, Agpat5, Ptk2b, Rdh10, 4930483J18Rik, Sh3gl3, Ints6l, Cacna1g, Smim12, Selenop, Kat6b, Eif2ak4, Bcl9l, Cd48, Tnip1, Irx3, Midn, Tnni1,
Mdk, Twist1, Snap47, Snx17, Prdm5, C1qtnf6, H2-Eb1, Cdh9, Glra4, Tmub2, Ildr1, Cfap418, Abhd14a, Neurl4, Usp13, Rnf43, Adcy6, Uqcrh, Ankrd46, Gramd1a, Krit1, D430019H16Rik, Rpl3, LOC100503793, BC016548,
Dennd11, Ctss, Ift172, Hs3st1, Drc8, Myh3, Tyrobp, Fndc4, Poll, Zbtb11os1, Myo1d, Tnfaip8l1, Tmbim6, Exosc8, Tceal1, Abhd17a, Ahsa2, Fndc3a, Psg28, Gtf2b, Rsl24d1, En2, Mertk, Epyc, Omt2a,
Slc30a1, Slc22a2, Otud6b, Copz1, Pglyrp1, Pnkp, Lpcat1, Mtch1, Rcn1, Fastkd1, Dcpp2, Rab33b, Tmem250, C1s1, Dennd2b, Rcvrn, Klra3, Itga2, Nap1l2, Kynu, Gm5879, Maneal, Scgb2b27, 2510002D24Rik, Lcn4,
AW112010, Rps26, Hps4, Cers2, Mia, Creb3l2, Inhca, Ifi205, Mrpl24, AA517631, Ltbp2, Gfra3, D10Wsu159e, Nxf1, Gon4l, Rpl17, Pdgfc, Sfrp2, Spock1, AA408251, Xlr4c, Eif4g3, R74862, Zranb2, Tead3,
Sytl3, Gm17066, Vat1, Rtn4r, Zscan26, Gzmk, Celsr1, Cyp3a11, Emilin3, Parp6, Cyp2c55, Thumpd1, Cbfa2t2, Crlf1, Ckap4, Snhg5, Kera, Cibar1, Mrgprh, Mmp2, Psme3ip1, Ltv1, Dlx2, Tnfsf12, Ube2e3,
Polg2, Lysmd2, Uap1l1, Lpar2, Gm10997, Dctn2, Cts8, Krabd3, C77815, Reln, Usf2, Cd276, Rpl34, Tnnc1, Pdzk1ip1, Scmh1, Timm10, Ptov1, Nprl2, Prkd1, Pkd1, Rpl31-ps1, Patz1, Pip5kl1, Tcaf2, Slc6a3,
Ly6h, Dusp2, Ppnr, Vopp1, Sdf2
